Set: GCM1
Species: Homo sapiens
Database: Harmonizome dataset CM4AI KOLF21J CRISPRi Gene Perturbation Atlas
Description: glial cells missing homolog 1 (Drosophila). This gene encodes a DNA-binding protein with a gcm-motif (glial cell missing motif). The encoded protein is a homolog of the Drosophila glial cells missing gene (gcm). This protein binds to the GCM-motif (A/G)CCCGCAT, a novel sequence among known targets of DNA-binding proteins. The N-terminal DNA-binding domain confers the unique DNA-binding activity of this protein. [provided by RefSeq, Jul 2008] (NCBI Entrez Gene Database, 8521)
Set type: gene perturbation
Association: gene-gene perturbation associations by differential expression of gene A following perturbation of gene B
Measurement: gene expression by RNA-seq

Increased expression (243):
CELF6, RP1, FAM107A, SNX31, PNPLA1, PTN, PRRT4, CEP295NL, C10orf90, NANOS3, KLHL1, NRAP, SLC51B, IQCC, C18orf63, TNFSF13B, PLEKHG3, CYP2A13, ABCG5, MMP28, MUC6, FBXL22, RASGRF1, ODAPH, CCN3,
C2orf72, NWD1, TSSK6, CAPS, KHDC3L, DDN, TMEM151A, FOXA2, GFRA4, HBZ, CX3CL1, CLIP4, RNF133, GALR2, OR2Z1, GNRH2, TKTL1, ASB9, CRX, TPSD1, GADL1, CA6, SLC23A3, TTLL8, SPINT3,
MYOM3, TMC2, CCDC38, KHSRP, SPOCD1, S100A5, OLIG1, FOXJ1, SERPINA10, COXFA4L3, PNLIPRP3, TCERG1L, RD3, ELOVL3, FOXN4, ABCC11, DOK7, LY6H, HTR3D, MCHR1, OTOF, ADAMTSL4-AS2, ANKRD42-DT, LOC124906010, CPHXL,
TMEM270, ITPRID1, BNIP5, CCN5, CFAP65, HSH2D, IL16, MEP1B, NTRK2, PLVAP, H1-6, TMPRSS11F, HLF, CD6, SLC6A7, SACK1A, CPNE7, TUBA3D, GPR84, SBSN, SIM2, ZIC4, CXCL16, C10orf67, PEX12,
AMBP, IRF8, OR52H1, SUN3, GBA3, LRRC36, HGFAC, NACA2, A3GALT2, EFCAB3, HHLA2, HSPA13, CYP1A1, GALNTL5, TBPL2, PTGDR, MAPK11, ECM1, MYL12A, ELANE, GPR50, TMEM150B, CMTM5, ESAM, RNASE11,
CALHM1, SLC6A17, GFRAL, VAV1, PRSS33, GSC2, INSL6, ADCY4, AOC2, FAM151A, TEX29, UBALD1, PCDHA11, CPA2, TREH, POU2AF1, FAM209A, FOXE3, KCNN4, ISL2, TEKT2, CHI3L2, BTG4, TMEM88, ASAH2,
SNTN, ALLC, THEM5, TMEM156, RNASE9, IL23A, SLCO1C1, LANCL3, TTC36, GREM1, ZPLD1, DBH, ASCL1, DDX53, ADGRF5, CLCF1, THEMIS, SLC22A9, GH1, ZNF536, LRP4, GGACT, ACKR3, STAB2, CTSK,
MRPL15, PIF1, DISP1, DPYD, SMDT1, ABCC8, TTC22, BOLL, C19orf44, ACTG1, NAT2, TSHR, BID, CHUK, RAB17, EMCN, AP4S1, PSMD4, H3C4, RIPOR2, CRB1, GABRB2, CCDC112, TTF2, BORCS7,
SGF29, LSM11, TCP11L2, S100A10, PKN1, EMG1, ZNF485, SLC39A8, ZSCAN10, CPT1B, ZXDC, IVD, ASIC2, SACS, SLC26A5, EEF1AKMT4, STXBP3, CENPA, CBLB, DMRTA1, KCTD6, NEK1, NANOS1, ADM, WRNIP1,
LRRTM3, CNOT11, SLC52A2, ACSS2, ABCA7, CBS, MOCS3, KCNC3, ZNF665, TMEM129, SYNE1, SNRPA1, KIF23, DCAF15, ADRM1, BTBD2, PLCB4, FIP1L1

Decreased expression (113):
SNPH CCDC121 EFCAB12 SLC18B1 ANO3 DUOX1 LHPP CORO6 PKP1 GCC1 SPATA6L MYL7 ZNF804B IQCB1 PRSS27 HIGD1C CORIN C2CD2L MAP3K4-AS1 GFPT2 YPEL4 MUSTN1 IGSF22 MYOT MOB3A
NHLRC1 ZBTB16 LURAP1L TNFRSF13B CASP2 ARHGAP30 ARMC1 TMEM45B C2CD4B UTS2R LMTK1 DUSP26 NGF CEL GNG8 ATP10B SLC38A8 ADAP1 KLF9 ADCK5 LIPI DCDC2 NUDT17 RASL12 SLC16A13
JAG2 PDP2 FOXP1 FAM111A PPFIA4 MROH9 OTUD6B NUTM2E CSNK2A2 C7orf78 ANO9 TUB KLHL25 ECI1 TMEM192 TMEM253 BST1 THAP12 KHDC1 EFHC2 FARSA CENPH GSTA4 UMAD1 MTMR9
VPS26B ZBTB18 EXPH5 LAT PRKX ITCH CCAR2 ZFP14 MEX3A NIPSNAP2 REXO1 ZNF586 SYNPO TNNT1 ZBTB4 ZNF331 COL8A1 U2AF1L4 ZNG1A IRF2BPL KCNN2 LACTB2 RBM10 MXD4 SLC12A6
NARS1 TPP2 NVL DHRS7B TSLIG1 RNF114 RAI14 TRUB1 DHX15 LHFPL4 PTDSS2 RFTN1 TNFAIP8
